Organism: Homo sapiens
Source: Harmonizome dataset LINCS L1000 CMAP CRISPR Knockout Consensus Signatures
Set type: gene perturbation
Association: gene-gene associations by differential expression of gene A following perturbation of gene B
Measurement: gene expression by L1000 assay

Increased expression (250):
CYP4B1, KRT14, S100A8, FABP4, SLPI, TM4SF1, CRABP2, S100A2, GAS1, CHRDL1, FLNA, LCP1, NXN, LIMCH1, GSTA4, ADGRG6, PTGER4, S100A7, TMEM45A, C3, SFRP4, S100A9, CLCA2, CLEC2B, CFB,
AQP3, TGFBR3, ZNF185, PSCA, PALMD, GBP2, RNPS1, HOPX, NID1, KRT17, CRISP3, TFAP2C, FBLN1, MIA, CCNB2, HOXC6, FBLN5, NFIB, KIF20A, KRT13, LEF1, MGP, TGM2, CCL2, EFEMP1,
CALML3, NUPR1, LAMA5, SFRP1, EMP2, PPP1R3C, NETO2, LAPTM4B, C1R, COL14A1, CLU, SYNM, SERPINB4, PDZK1IP1, RET, PODXL, CRIP2, SPRR1B, TENT5A, TCN1, MFAP5, SKIC8, SERPINB3, RUNX3, TGM1,
KRT15, AEBP1, NFATC3, PLK1, PDZRN3, AOC3, PDGFRL, CSGALNACT1, NSG1, SORBS1, CST6, TP63, TRIM29, BCHE, TNFSF10, PIP, LY6D, CD99, PEG10, KLK11, PLAAT4, KLK7, LY6E, TMEM255A, SPRR1A,
CALD1, IFI16, NR2F2, IFI44, BST2, LTBP2, SELL, STON1, ELOVL5, BTN3A3, ASPN, DCN, KLK8, REEP1, ABLIM1, UTP14A, XPO7, KRT6B, PAN2, WWTR1, FGFBP1, NSDHL, SERPINB5, SEMA3F, MCAM,
NOTCH2, KLK10, E2F2, CETN2, APOD, SPRY1, ALDH7A1, BHLHE41, TMED3, MSLN, PIGB, RAPSN, DPYD, MGST2, UBE2I, ACLY, LTA4H, CSTA, ESYT1, LOX, KRT5, IL7R, SLC6A8, ALDH1A3, CD93,
MATN2, LYPD1, ADIRF, EPPK1, TNS1, LPAR6, LAMA4, CCR2, TMEM204, ASB9, TIMP3, PLAT, SNCG, ALDH3B2, PDZD2, CASP4, ADIPOQ, OAS3, CLGN, SRPX, CAVIN1, PIR, TNFAIP3, CFD, RHCG,
CXCL12, C7, ADGRG2, PCP4, ATP6V0E2, IVL, RGS1, ZNF750, KRT16, GNAS, GIMAP6, CAVIN3, ACKR1, GIMAP4, COL10A1, MLLT11, SOX11, DSC2, COXFA4L2, SMTN, DSG3, HERC5, RAP2C, VLDLR, RASIP1,
LMOD1, NNMT, FASN, SUCO, IL18, LDOC1, MAL, SCRIB, SSR2, BCAP31, RBMS1, PARP1, CD69, ELP1, MEIS2, PMP22, PIEZO1, IFIT3, SSPN, UBXN7, FGFR1, MMP2, TYRP1, SCGB1D2, PSME4,
PRSS21, RAB4A, KLK5, CDH5, CXCL14, COL9A3, PPL, ADH1B, SCD, HMGCS1, PI3, ANOS1, NR2F1, SRP72, DDR2, PDE4B, FDPS, PLN, EEF1D, KRT6A, GNA15, ATP6AP1, PUF60, MAP3K4, ROBO1

Decreased expression (250):
SELENOP, CA2, AOC1, BASP1, S100P, RTN2, WSB1, FUCA1, SATB2, CCNB1, KRT19, ALDH2, GPR37, CLCA1, PTPRD, PCNA, LGALS4, STC2, TMEM176B, TMEM176A, BMP2, TUBB2A, CXCL13, SIRT3, EREG,
SLC26A3, EFHD1, EIF5A, CLDN7, SHTN1, HMGA1, H2AC6, CYBA, MS4A1, ANPEP, ZBTB38, PPP2CB, PPBP, EVI2A, RELB, CKS2, SALL1, SCG5, AKR1C1, TGIF1, TPBG, ENPP2, MUC2, BLNK, MYBPC1,
GALNT12, CHN2, DMTF1, VEGFA, LEFTY1, ANKRD36, RNF128, TCL1A, IL17RB, RAP2A, TDP2, CALB1, IL1R1, TRAF4, CLC, PADI2, SLC25A13, RASGRP3, HBD, COL6A3, CLDN3, ASNS, MMP1, DHDDS, F2RL1,
NAMPT, TGFA, PLS1, RBM47, JAG1, ALDH3A2, ZIC1, VNN1, TPST2, HMGCS2, AKR1C2, SLC1A1, CCK, SERPINA1, KLF4, CDH17, NFIL3, ZBTB18, AKR1C3, CNOT4, WASL, CSNK1A1, CREB3L1, H1-2, LSR,
SLC7A5, SDC4, BLTP2, TP53, SUCLG2, GFAP, DNAJC15, GOT1, ZG16, WEE1, RUBCNL, SAT1, NECTIN3, PCCA, IGSF6, BAMBI, ADH1C, RAB40B, TNFRSF17, BIK, CDCA4, PTPRK, ZNF91, MS4A12, CAMK2N1,
RAB2A, ANKRD10, MICU2, ERBIN, XBP1, ADM, ENC1, PTPRO, CXCL3, PARM1, TRIP6, ELL2, CCDC88A, GGH, SLC26A2, GPI, UGT2B17, CDC20, TMEM106B, GSTO1, ARMCX1, DST, TMEM260, SMURF2, ITM2C,
HOMER3, RAB25, SLC67A1, GNA13, CHST2, NOX1, UGCG, PPP3CB, MT1F, RABEP1, ADCY1, GSTT1, COL1A2, BCL2L1, HSPA2, MYBL1, SH3GL3, MEF2C, NEK3, AK5, TMEM38B, PTPN22, IPO5, PF4, KCNJ16,
S100A6, ST14, ABL1, TUBB2B, GABRA1, ZSCAN18, FOSL1, BRINP1, NFE2L2, F3, KRT20, FABP1, TLK2, SEL1L3, ST18, VOPP1, FAM3C, H2AX, CEMIP, BEX4, SLC12A5, SUCLA2, HAL, ADH5, CGGBP1,
CADM1, MT1M, MCF2L, DNAJC6, CPE, HTRA1, KLF10, LGALS3, BEX1, ABHD11, CTBP2, TXNIP, MINK1, NPIPB3, EEF1A2, ECM1, HMGB2, ARHGAP22, TSPAN8, ACTR3, CDX1, WIPI1, LAT2, ADAP1, PIP5K1B,
SLCO4A1, PDP1, CTH, MMP9, SNAP25, EZR, IGF2BP3, PRKAR2B, ZNF423, COLEC12, FBXL5, MAOA, CCNE1, QPCT, UGDH, POU2AF1, PCLO, AARS1, HMGB1, MICAL2, BCAS1, POLE2, TAF9, MAPK13, GRM3

Gene set: LTK
leukocyte receptor tyrosine kinase. The protein encoded by this gene is a member of the ros/insulin receptor family of tyrosine kinases. Tyrosine-specific phosphorylation of proteins is a key to the control of diverse pathways leading to cell growth and differentiation. Multiple transcript variants encoding different isoforms have been found for this gene. [provided by RefSeq, Oct 2008] (NCBI Entrez Gene Database, 4058)
Link: https://ncbi.nlm.nih.gov/gene/4058
